AD-56-VO78_10uM
Homo sapiens, Harmonizome dataset NIBR DRUG-seq U2OS MoA Box Gene Expression Profiles

Dose=10uM, Serotonin, Serotonin receptor agonist targeting HTR1A, HTR1B, HTR1D, HTR1E, HTR1F, HTR2A, HTR2B, HTR2C, HTR3A, HTR4, HTR5A, HTR6, HTR7, HTR3B, HTR3C, HTR3D, HTR3E (Novartis, 5202)

Link: https://pubchem.ncbi.nlm.nih.gov/compound/5202
Set type: drug perturbation
Association: gene-drug perturbation associations by differential expression of gene following drug perturbation
Measurement: gene expression by RNA-seq

Increased expression (13):
MT2A, SCNN1A, GMPR, CRYAB, MT1E, SAA2, BEX2, MYL2, CAV1, NNMT, SERPINE1, NFKBIA, CEBPB

Decreased expression (6):
- CPA4 (carboxypeptidase A4)
- KRTAP2-3 (keratin associated protein 2-3)
- CLU (clusterin)
- ACTG1 (actin gamma 1)
- TPM1 (tropomyosin 1)
- SCD (stearoyl-CoA desaturase)
